Set: CPC013 VCAP 6H-st4029573-10.0
Species: Homo sapiens
Database: Enrichr library LINCS L1000 Chem Pert
Set type: genes differentially expressed after treatment with a drug or compound
Resource: https://clue.io/

Up-regulated or higher (101):
- LAP3 (leucine aminopeptidase 3)
- FOXC2 (forkhead box C2)
- CASP6 (caspase 6)
- BCLAF1 (BCL2 associated transcription factor 1)
- COL11A2 (collagen type XI alpha 2 chain)
- AMDHD2 (amidohydrolase domain containing 2)
- MELK (maternal embryonic leucine zipper kinase)
- COPZ2 (coat protein complex I subunit zeta 2)
- IGSF9B (immunoglobulin superfamily member 9B)
- HAVCR1 (hepatitis A virus cellular receptor 1)
- PHGDH (phosphoglycerate dehydrogenase)
- SKIC2 (SKI2 subunit of superkiller complex)
- IGFBP1 (insulin like growth factor binding protein 1)
- FZD8 (frizzled class receptor 8)
- DICER1 (dicer 1, ribonuclease III)
- HDAC6 (histone deacetylase 6)
- ADD3 (adducin 3)
- GARRE1 (granule associated Rac and RHOG effector 1)
- CNTNAP2 (contactin associated protein 2)
- JUN (Jun proto-oncogene, AP-1 transcription factor subunit)
- UBE3B (ubiquitin protein ligase E3B)
- GLRA3 (glycine receptor alpha 3)
- ARPP19 (cAMP regulated phosphoprotein 19)
- HSPH1 (heat shock protein family H (Hsp110) member 1)
- CD3G (CD3 gamma subunit of T-cell receptor complex)
- ANKRD10 (ankyrin repeat domain 10)
- HGD (homogentisate 1,2-dioxygenase)
- TMCO1 (transmembrane and coiled-coil domains 1)
- AGGF1 (angiogenic factor with G-patch and FHA domains 1)
- CCL25 (C-C motif chemokine ligand 25)
- CEACAM7 (CEA cell adhesion molecule 7)
- CLEC7A (C-type lectin domain containing 7A)
- CNGB3 (cyclic nucleotide gated channel subunit beta 3)
- HNRNPA3 (heterogeneous nuclear ribonucleoprotein A3)
- JPT2 (Jupiter microtubule associated homolog 2)
- GLP2R (glucagon like peptide 2 receptor)
- DNAH6 (dynein axonemal heavy chain 6)
- ADH5 (alcohol dehydrogenase 5 (class III), chi polypeptide)
- OSGIN1 (oxidative stress induced growth inhibitor 1)
- ATP2B3 (ATPase plasma membrane Ca2+ transporting 3)
- PSME4 (proteasome activator subunit 4)
- RHOV (ras homolog family member V)
- PPP6C (protein phosphatase 6 catalytic subunit)
- SPAG7 (sperm associated antigen 7)
- APRT (adenine phosphoribosyltransferase)
- ANKRD36BP2 (ankyrin repeat domain 36B pseudogene 2)
- AQP1 (aquaporin 1 (Colton blood group))
- PTPRJ (protein tyrosine phosphatase receptor type J)
- EN1 (engrailed homeobox 1)
- ARHGAP35 (Rho GTPase activating protein 35)
- CD44 (CD44 molecule (IN blood group))
- FAM168B (family with sequence similarity 168 member B)
- MBNL1 (muscleblind like splicing regulator 1)
- KAT6A (lysine acetyltransferase 6A)
- ZNF586 (zinc finger protein 586)
- TFDP1 (transcription factor Dp-1)
- EVL (Enah/Vasp-like)
- C11orf71 (chromosome 11 open reading frame 71)
- PRCP (prolylcarboxypeptidase)
- VPS26C (VPS26 endosomal protein sorting factor C)
- FN1 (fibronectin 1)
- IFI44L (interferon induced protein 44 like)
- EEF1E1 (eukaryotic translation elongation factor 1 epsilon 1)
- FNBP1 (formin binding protein 1)
- TMEM97 (transmembrane protein 97)
- ABCA5 (ATP binding cassette subfamily A member 5)
- ATP2B1 (ATPase plasma membrane Ca2+ transporting 1)
- NREP (neuronal regeneration related protein)
- RITA1 (RBPJ interacting and tubulin associated 1)
- IGHM (immunoglobulin heavy constant mu)
- EIF5A (eukaryotic translation initiation factor 5A)
- CEP104 (centrosomal protein 104)
- COQ8B (coenzyme Q8B)
- PTK2B (protein tyrosine kinase 2 beta)
- BSPRY (B-box and SPRY domain containing)
- UTP14A (UTP14A small subunit processome component)
- KLHL21 (kelch like family member 21)
- ATG4B (autophagy related 4B cysteine peptidase)
- HSP90B1 (heat shock protein 90 beta family member 1)
- ARHGAP33 (Rho GTPase activating protein 33)
- ACTB (actin beta)
- CTF1 (cardiotrophin 1)
- CTDP1 (CTD phosphatase 1)
- COL4A3 (collagen type IV alpha 3 chain)
- CHAF1B (chromatin assembly factor 1 subunit B)
- VGLL4 (vestigial like family member 4)
- CA4 (carbonic anhydrase 4)
- HBB (hemoglobin subunit beta)
- COX7B (cytochrome c oxidase subunit 7B)
- AURKA (aurora kinase A)
- HOPX (HOP homeobox)
- DYRK1B (dual specificity tyrosine phosphorylation regulated kinase 1B)
- SOX11 (SRY-box transcription factor 11)
- AKAP8L (A-kinase anchoring protein 8 like)
- DNAJB4 (DnaJ heat shock protein family (Hsp40) member B4)
- TCP10L3 (t-complex 10 like 3 (pseudogene))
- DTNA (dystrobrevin alpha)
- CA14 (carbonic anhydrase 14)
- ACTL8 (actin like 8)
- CYLD (CYLD lysine 63 deubiquitinase)
- CD55 (CD55 molecule (Cromer blood group))

Down-regulated or lower (39):
ADAM17 AFM ALDOA APMAP APOA1 ARID4B BLTP1 BRCA2 CCL5 CD163 CD86 CDC14B CENPS CEP97 CHRNG CLEC1B CMA1 CNOT4 COPB2 COX7C CREB1 DHX9 DTX2 DUSP4 EHMT1
HNRNPH2 IFNW1 IL6ST IREB2 KRT31 MOG MROH9 MTERF3 PRL SPATA6 SPATA7 TGFBR2 TMEM132A TMEM94
